CRCGN008_HEPG2_24H:B17
Homo sapiens, Harmonizome dataset Carcinogenome Chemical Perturbation Carcinogenicity Signatures

metronidazole 2.56 um perturbation at 24 h in HEPG2 (Carcinogenome)

Set type: small molecule perturbation
Association: gene-small molecule perturbation associations by differential expression of gene following small molecule perturbation
Measurement: gene expression by L1000 assay

Increased expression (28):
AMDHD2, UBQLN2, CLPX, ABCC5, CHMP6, BACE2, EGF, CDPF1, WDTC1, SSBP2, ANO1, PAF1, SOCS2, CDCA4, IKBKE, CYCS, MAP7, POLR2K, BRD9, MCM3, SMAD3, COPS7A, CRK, NMU, CRTAP,
SNX7, CASP10, GCLM

Decreased expression (31):
ACAA1, VAT1, NGRN, CNDP2, ZNF586, CCNB2, IARS2, TARBP1, ADI1, DHRS7, C2CD5, ZMIZ1, HLA-DMA, RFC2, ZW10, PRPF4, OXA1L, TES, CASP7, SCAND1, ALDH7A1, MYD88, SH3YL1, NRIP1, LRPAP1,
IDH1, DDX3Y, CAVIN3, ST6GALNAC2, CDC25B, CLTB
